Organism: Homo sapiens
Source: Enrichr library LINCS L1000 Chem Pert Consensus Sigs
Set type: genes differentially expressed after treatment with a drug or compound
Resource: https://maayanlab.cloud/sigcom-lincs/#/Download

Up-regulated or higher (243):
NADK, PTBP1, G3BP1, MXRA8, IFRD2, TES, FUT9, UBE2C, ARPP19, PEG10, FAS, HDGF, KANK1, SVIL, TPSAB1, CAP2, CNPY3, RPL29, SLC5A6, PLOD2, FOXF2, PRG2, NEBL, BEX1, IVNS1ABP,
EIF5A, CLIP3, SOX13, COL1A2, PMP22, DICER1, BARX1, IGFBP3, DVL1, LRIG1, STIMATE, EPS8, SINHCAF, TMEM164, AKR7A2, RPL10A, ATP2A3, TFAP2C, PLBD1, RIPK4, SMC1A, OGFOD3, TIMM8B, CBS, ODC1,
MAPKAPK3, PSMF1, PTP4A3, TGFBI, PCP4, LDOC1, ESPL1, ZMIZ1, ZNF239, NUDT3, RAI2, CNNM3, MAMLD1, SLC19A1, MCM2, RPS5, VEGFA, INA, POLG2, ID1, NINL, CR2, CA2, REPIN1, COL4A6,
PUF60, KIF18B, AIMP2, SPRED2, LAPTM4B, MIOS, SERBP1, ARNT2, SHROOM2, PBX3, IPO13, HOMER2, SPOCK1, EIF3L, MCM6, ZBTB5, STRAP, GOLT1B, DCT, VPS37C, CXCL10, IDO1, TYR, DNAJA3, CPS1,
SNRPD3, PRAME, CAMK2N1, LAMP5, MRPS35, SLC39A4, SEMA3C, CDCA4, SUPV3L1, HSPA4, SIDT2, MYLK, MLLT11, CD38, EPB41L4B, ZNF395, GPER1, CCN3, SLC37A4, ZNF335, HABP2, NUAK1, ADI1, HOXB2, TNS3,
FKBP4, LHFPL2, PFKM, PRKD1, MTMR11, YME1L1, PTCH1, MEIS2, ADH5, DERA, DEK, NXN, COL4A5, ADGRE5, CHI3L1, ESD, PPP1R3C, CAMSAP2, CHN1, UBL3, SRC, PDGFC, LMO3, HLA-DQB1, CD177,
SPRY1, COQ2, CCNB1, BANK1, MT1M, SCUBE2, NR4A1, MARCKSL1, TIMM13, C2CD5, TMEM14B, DNAJA1, CDC20, HAT1, HMGB2, FTH1, PLA2G4A, GPR18, HLA-DMB, PPP1R13B, NRSN2, MCM5, CCNI, PDZRN3, CD79A,
MLPH, CXCL9, HSPA6, KAT2B, HGH1, CKB, SCG5, KYNU, EEF1D, RRM2, DPYSL3, FAM13A, TPSB2, RTN1, ADM, DSP, AKR7A3, SLC1A4, CADM1, CNBP, TRMT61A, AMIGO2, METTL1, GNMT, PAK1IP1,
PFN2, FZD5, MN1, PLAC8, BOP1, HK2, TFR2, DENND1A, MELK, EPHX2, INHBB, VPREB3, APOC1, SMCHD1, FGL2, MOXD1, HSPA8, GREM1, CD320, PCCB, FCER1A, TENT4A, PLAAT1, CXCL13, TESK1,
TMEM158, P2RY14, CNP, GPD1L, PAX5, ADCY1, XRCC5, AFP, ST18, LMOD1, SLC29A1, CTBP2, HUWE1, SLC39A14, CYC1, NCAM1, GTPBP8, NVL

Down-regulated or lower (246):
SPRR1B PXDN ZC3HAV1 TMEM135 DNAJB6 BEX3 SLC2A10 SLC7A11 SCARF1 CAVIN3 SCGB2A2 NELL2 ELOB ENPEP CXCL3 COMP MSX1 CDK14 SPATS2L GAS1 RASGRP3 MMP7 CDR2 PTGS2 CXCL5
ITGB2 ZYX COX4I1 TPBG S100A2 IKZF1 SRPX2 STAB1 AKAP12 IL1A AK1 AZGP1 CA12 MID1 RBP1 DDX3Y FAM222B FILIP1L MGP S100A6 PRKCH PJA2 CXCL2 ADIPOQ CALB1
DSG3 KCTD12 LAPTM5 FAR2 OLFM1 INHBA PERP SERPINA3 TMT1A ASS1 KDM5D CGRRF1 MEOX2 EIF1AY IDE TCIM TPM4 TM4SF1 IGFBP4 RGCC MAGED2 CLEC11A ACOT9 LIPG RBP4
IFI27 TCEAL9 SPINK2 HOXC6 GALNT14 HS3ST1 ERG NHERF1 TCAF1 ATP6V1G1 CORO2B SYNE1 MGLL MAST4 UGCG FRMD4B CXCL8 INPP5F NUP85 EDEM1 MXRA5 DHCR24 PDZK1IP1 HOMER3 ADRB2
LHFPL6 PIN1 LAMA3 DIO1 RABAC1 COX7A1 PGAM1 NPY1R LAP3 TNFAIP3 FLRT3 PPP1R16B ABCA5 KRT23 MAPKAPK2 RETREG1 RSRC1 IFITM1 TFPI FLI1 RPS4Y1 NPY F2RL1 ARL4A TIPARP
FABP7 NPAS2 TCN1 MXRA7 MCOLN1 HEBP2 ARHGDIB CXCL6 ITGB1BP1 ITM2A TRIM29 GIMAP4 DIAPH2 TMEM100 MMP10 STOM STK10 GAP43 AMZ2 GLG1 DOK5 BMP2 DKK1 KIF14 AMACR
FBXO11 RNASET2 PDZD2 MGST3 CXCL1 KRT14 TSPAN5 NNMT ATP5PD TSPAN1 SCD CEACAM6 MRFAP1L1 DGKA RASGRP1 IFNGR1 ACSL1 RBM34 F2R ABHD6 ACAT2 HOPX CRABP2 BPGM MAN1A1
ARPC2 GALNT1 GOLGA8H ATP1A1 NES ELK3 C1QTNF3 SPP1 TAGLN TIMP1 KBTBD11 CFH RGS10 IL32 PIP KRT1 IFI44 HP NFAT5 DLST BMP6 IL2RG DAB2 POGLUT2 LAMC2
PROM1 PHLDA1 FABP4 CLDN8 CCL20 ARHGAP6 PAK1 SERPINB5 CD52 RABGAP1L MFAP3L WIPI1 CD69 GIT2 RARRES1 TACSTD2 NOX4 IFITM2 SPINT2 CPVL SLC6A14 MMRN1 MAP1LC3B KLF6 TBX2
PLAU SEL1L3 NEFM ABLIM1 PLA2G2A SLPI CREB5 LSM5 LXN RPS26 SNAPC1 TAL1 CXCL14 VASH2 IFI16 EFNA1 GPR87 AQP3 KRT17 USP9Y COL9A3

Set: Pilocarpine
